Gene list: CPC006 A549 24H-dl-pdmp-64.0
Species: Homo sapiens
Database: Enrichr library LINCS L1000 Chem Pert
Set type: genes differentially expressed after treatment with a drug or compound
Resource: https://clue.io/

Up-regulated or higher (100):
- ABL1 (ABL proto-oncogene 1, non-receptor tyrosine kinase)
- ACTG1 (actin gamma 1)
- ACTR1A (actin related protein 1A)
- ADCY2 (adenylate cyclase 2)
- ADH5 (alcohol dehydrogenase 5 (class III), chi polypeptide)
- AHR (aryl hydrocarbon receptor)
- ANGPT2 (angiopoietin 2)
- APOE (apolipoprotein E)
- ARHGAP28 (Rho GTPase activating protein 28)
- ARID5A (AT-rich interaction domain 5A)
- ASAP3 (ArfGAP with SH3 domain, ankyrin repeat and PH domain 3)
- ASRGL1 (asparaginase and isoaspartyl peptidase 1)
- ATRAID (all-trans retinoic acid induced differentiation factor)
- BATF (basic leucine zipper ATF-like transcription factor)
- BHLHE40 (basic helix-loop-helix family member e40)
- C5 (complement C5)
- CA12 (carbonic anhydrase 12)
- CA4 (carbonic anhydrase 4)
- CACYBP (calcyclin binding protein)
- CAPZB (capping actin protein of muscle Z-line subunit beta)
- CARMIL1 (capping protein regulator and myosin 1 linker 1)
- CAV2 (caveolin 2)
- CBFA2T2 (CBFA2/RUNX1 partner transcriptional co-repressor 2)
- CCHCR1 (coiled-coil alpha-helical rod protein 1)
- CCL25 (C-C motif chemokine ligand 25)
- CCR1 (C-C motif chemokine receptor 1)
- CDC20 (cell division cycle 20)
- CDC40 (cell division cycle 40)
- CDH3 (cadherin 3)
- CDHR1 (cadherin related family member 1)
- CDK2 (cyclin dependent kinase 2)
- CEP72 (centrosomal protein 72)
- CEP76 (centrosomal protein 76)
- CEP83 (centrosomal protein 83)
- CFAP45 (cilia and flagella associated protein 45)
- CFLAR (CASP8 and FADD like apoptosis regulator)
- CHRDL1 (chordin like 1)
- CIZ1 (CDKN1A interacting zinc finger protein 1)
- CLCN7 (Cl-/H+ antiporter 7)
- CLPX (caseinolytic mitochondrial matrix peptidase chaperone subunit X)
- CLTA (clathrin light chain A)
- COL1A1 (collagen type I alpha 1 chain)
- CORO1A (coronin 1A)
- CRISP1 (cysteine rich secretory protein 1)
- CRTAP (cartilage associated protein)
- CXCL11 (C-X-C motif chemokine ligand 11)
- CYLD (CYLD lysine 63 deubiquitinase)
- CYP3A43 (cytochrome P450 family 3 subfamily A member 43)
- DDX31 (DEAD-box helicase 31)
- DLEC1 (DLEC1 cilia and flagella associated protein)
- DLGAP1 (DLG associated protein 1)
- DLGAP4 (DLG associated protein 4)
- DNAJC9 (DnaJ heat shock protein family (Hsp40) member C9)
- DNMT3L (DNA methyltransferase 3 like)
- DR1 (down-regulator of transcription 1)
- DSG2 (desmoglein 2)
- DTX2 (deltex E3 ubiquitin ligase 2)
- EP400 (E1A binding protein p400)
- EPN2 (epsin 2)
- ERLIN1 (ER lipid raft associated 1)
- FFAR2 (free fatty acid receptor 2)
- FSD1 (fibronectin type III and SPRY domain containing 1)
- GDI2 (GDP dissociation inhibitor 2)
- GHR (growth hormone receptor)
- GMNN (geminin DNA replication inhibitor)
- GNB5 (G protein subunit beta 5)
- HDAC6 (histone deacetylase 6)
- HLTF (helicase like transcription factor)
- HUS1 (HUS1 checkpoint clamp component)
- IGHM (immunoglobulin heavy constant mu)
- IKBKB (inhibitor of nuclear factor kappa B kinase subunit beta)
- IKBKE (inhibitor of nuclear factor kappa B kinase subunit epsilon)
- JUN (Jun proto-oncogene, AP-1 transcription factor subunit)
- KBTBD11 (kelch repeat and BTB domain containing 11)
- KIF18B (kinesin family member 18B)
- LOC145678
- MNAT1 (MNAT1 component of CDK activating kinase)
- MSH6 (mutS homolog 6)
- NAXD (NAD(P)HX dehydratase)
- NOTCH1 (notch receptor 1)
- NPC1 (NPC intracellular cholesterol transporter 1)
- OR2S2 (olfactory receptor family 2 subfamily S member 2)
- PMAIP1 (phorbol-12-myristate-13-acetate-induced protein 1)
- POLE2 (DNA polymerase epsilon 2, accessory subunit)
- PPARG (peroxisome proliferator activated receptor gamma)
- PRKAG2 (protein kinase AMP-activated non-catalytic subunit gamma 2)
- PTK2B (protein tyrosine kinase 2 beta)
- RAE1 (ribonucleic acid export 1)
- RASGRP2 (RAS guanyl releasing protein 2)
- SGF29 (SAGA complex associated factor 29)
- SLC27A3 (solute carrier family 27 member 3)
- SLC5A6 (solute carrier family 5 member 6)
- SNCA (synuclein alpha)
- STK10 (serine/threonine kinase 10)
- TAX1BP1 (Tax1 binding protein 1)
- TNFRSF21 (TNF receptor superfamily member 21)
- TRIM13 (tripartite motif containing 13)
- UBQLN2 (ubiquilin 2)
- UTP14A (UTP14A small subunit processome component)
- XPNPEP3 (X-prolyl aminopeptidase 3)

Down-regulated or lower (88):
FMO2, APOA1, POP4, TMEM267, TDRD3, BTN3A1, DDX17, KCNJ12, EGFR, ATG3, EED, COA1, RPN1, ATP8B4, GRM1, FERMT2, EPS8, CALU, ATP5MJ, NENF, ADCY1, AMD1, FOLH1, EPAS1, CACNB1,
DDX27, CAPN1, WASF3, ITGB2, PMP22, ADGRB1, GABRA4, RARB, BABAM2, PAFAH1B3, SACK1E, PNLIPRP2, NPBWR2, TFDP1, GLRX, CPS1-IT1, ADAM3A, CDC16, APAF1, ITGB3, BLOC1S1, ST3GAL6, BCAT1, COL5A1, AMPD2,
ZC2HC1C, ATXN7L1, CES3, HESX1, PMPCA, ACTB, APPBP2, GUCY1A2, FZD2, EIF1AX, EFCAB11, ARHGDIB, BAHD1, DEGS1, ABHD2, COL4A6, TIMM17B, H2AC8, LSR, LAMA3, LAGE3, ANKRD2, ADAM5, BMAL1, CLDN11,
DAXX, GNB3, CYP2D6, CD47, GGTLC2, TIPRL, PTPRC, GPATCH3, STAT5B, DUSP3, HIF1AN, CALCRL, GABRG2
